Gene set: CPC006 PC3 6H-peitc-10.0
Species: Homo sapiens
Database: Enrichr library LINCS L1000 Chem Pert
Set type: genes differentially expressed after treatment with a drug or compound
Resource: https://clue.io/

Up-regulated or higher (54):
ABHD2 ADAP1 ADRA1A ALDOB AMZ2 ANKRD12 ANXA2P1 ANXA2P2 ASB8 ATF7IP2 B3GALT1 BLM BNC2 BSPRY C2orf68 CASP1 CD81 CDC45 CDHR1 CEP97 CLN3 DBP DICER1 EP300 ERLIN1
FN1 GAPDH GTF2IRD1 HEBP1 HLF HLTF HSP90B1 HSPH1 IGHM INVS ITIH3 KANSL1L KIDINS220 LHX1 LLPH LOXL1 MELK NREP POLD4 PRLH PTK2B RETREG2 RNF34 SYNGR3 TMEM258
TP53BP2 VPS26C WWOX ZNF451

Down-regulated or lower (27):
- ZNF79 (zinc finger protein 79)
- CPNE3 (copine 3)
- CDC14B (cell division cycle 14B)
- H2BC8 (H2B clustered histone 8)
- CMPK1 (cytidine/uridine monophosphate kinase 1)
- RADX (RPA1 related single stranded DNA binding protein, X-linked)
- RARB (retinoic acid receptor beta)
- NPAS1 (neuronal PAS domain protein 1)
- ATP8B2 (ATPase phospholipid transporting 8B2)
- OR2B2 (olfactory receptor family 2 subfamily B member 2)
- ZWINT (ZW10 interacting kinetochore protein)
- COCH (cochlin)
- F7 (coagulation factor VII)
- GNAT1 (G protein subunit alpha transducin 1)
- FAM162A (family with sequence similarity 162 member A)
- ALDH7A1 (aldehyde dehydrogenase 7 family member A1)
- CCND2 (cyclin D2)
- COA1 (cytochrome c oxidase assembly factor 1)
- BCAR3 (BCAR3 adaptor protein, NSP family member)
- USP6NL (USP6 N-terminal like)
- CTNNA1 (catenin alpha 1)
- PPP2R5D (protein phosphatase 2 regulatory subunit B'delta)
- GGA2 (golgi associated, gamma adaptin ear containing, ARF binding protein 2)
- PLXND1 (plexin D1)
- CTSE (cathepsin E)
- EID1 (EP300 interacting inhibitor of differentiation 1)
- PATJ (PATJ crumbs cell polarity complex component)
